Organism: Homo sapiens
Source: BioGRID ORCS
Library: Human CRISPR Library v.1.1 (CRISPRn, knockout, Cas9)
Format: Pool, negative selection
Genes scored: 17995
Analysis: BAGEL
Hit criterion: Score.1 (Bayes Factor) > 0.0
Study: Behan FM (2019), PMID 30971826

Hits (1473):
YBX1, NPIPA5, LONP1, YRDC, PSMA5, PSMA7, RCC1, DAD1, TRAPPC8, OSGEP, METAP1, CCT8, SPOUT1, ATP6V0D1, ORC6, GINS4, GGPS1, YARS1, WDR77, WDR74, WDR1, VCP, VARS1, UBL5, UBE2I,
UBA52, POLR1F, TOP2A, THOC2, SRSF3, SNRPG, SNRPF, SNRPE, SNRPD3, SNRPD1, SNRPA1, SMU1, SF3B5, SF3B3, SF3B6, SF3A3, SF1, SBDS, SARS1, RUVBL2, RRM1, RPS8, RPS7, RPS4X, RPS3,
RPS28, RPS23, RPS20, RPS19, RPS15A, RPS15, RPS14, RPS12, RPS11, RPL8, RPL5, RPL37A, RPL34, RPL32, RPL31, RPL30, RPL3, RPL27A, RPL26, RPL24, RPL21, RPL19, RPL18A, RPL15, RPL13,
RPL12, RPL11, RHEB, RGPD6, RAN, RAD51, PSMB6, PSMA6, PSMA3, PRPF38A, PRPF19, PRMT1, PRELID1, POP5, POLR3B, POLR2K, POLR2B, POLR2A, POLD1, PHF5A, PHB2, PELO, PCNA, SNU13, NCBP2,
NARS1, MARS1, LSM3, LSM2, LCE1E, KRAS, KIF23, KIF11, IARS1, H2BC15, H2BC7, H2BC3, GTPBP4, GRB2, GPN2, FAU, FAM86B1, EIF3B, EIF3A, EIF1AX, EEF2, EEF1A1, DNAJC9, DHDDS, DBR1,
CPSF3, CDK1, CDC27, CCT4, BIRC5, BCL2L2-PABPN1, BANF1, ATP6V0C, ARL2, ALG1L1P, ABCE1, ARIH1, H2AC14, NOP16, CCT6A, PRMT5, ERH, CAPZB, RPSA, CDC7, CKAP5, HSPA9, PSMA2, POLR3A, MAD2L1,
CCT3, MYC, DARS1, COPB2, COPB1, RPS16, MED11, UXT, NUTF2, CIAO3, CSE1L, MED6, TRAPPC3, PAK1IP1, TUBB, GINS2, ANAPC10, YJU2, PSMD6, RPL23, XPO1, NAT10, MCM2, HMGCS1, RACK1,
MAK16, DTL, FARSB, PSMB3, DDX56, PSMC3, SEC61A1, BUB3, RPP38, PLK1, RPA3, TUBGCP4, QARS1, TCP1, POP4, AURKB, SRP54, RPLP2, ATP6V1A, ANKLE2, POLR1B, RPL17, TRIAP1, MFAP1, PMPCB,
PRAMEF6, TRMT112, RPS21, CLP1, HNRNPL, NAA50, NSF, UTP20, SRSF1, DHX37, PSMB4, CDK9, SRP19, PSMG4, CNOT3, RBM14, TICRR, SOD1, TSLIG1, SRSF7, PDCD7, INTS11, TONSL, POLR3H, CCND1,
SRSF2, POLR2G, GINS1, CTDP1, DKC1, UBTF, RFC5, PHB1, RPLP1, LAS1L, ABCB7, SKP1, PUF60, NCBP1, ZPR1, MED20, ANAPC1, ATP6V1C1, WDR73, RRN3, NOP58, NPM1, RPF2, RPA1, SACM1L,
SEH1L, ESPL1, WDR75, EIF4A1, NIFK, ACTR10, PDCD11, DDX47, PRPF31, COPS5, POLR2C, BRF2, GTF2A2, MDN1, ERCC3, USP39, PPWD1, CCNA2, RPL7, RPL23A, NUBP1, DHX33, INTS9, DDOST, PAFAH1B1,
LSM5, RTF2, MTREX, CRNKL1, VPS28, POLR2F, POLD2, WDR43, SEC13, CARS1, PPAN, U2AF1, EIF4A3, RPL38, CHCHD4, TSR2, PSMA1, DDX21, DDX54, IPO11, SSU72, HNRNPK, GPN1, PRC1, DHX15,
RPL36, CSNK1A1, AQR, XRCC6, ATP6V1B2, POLE, ATP5F1A, TTC27, IMP4, DYNLRB1, TBC1D3F, FIS1, EXOSC4, RCL1, SRBD1, WDR33, RPL13A, SNW1, DIMT1, EIF3F, AFG3L2, ATP2A2, HEATR1, RBMX, GOLGA6A,
EIF3CL, PSMB5, BYSL, IGBP1, SART3, NAPA, PPIL2, SNRNP25, RSL24D1, ACTR2, AARS1, LYRM4, SKIC8, CDC23, NUP88, KAT8, NOP56, ATP5F1B, RPP14, XAB2, CENPK, DDB1, KRR1, LTO1, RPS18,
TUBA1C, NEDD8, ECD, ALDOA, ACTB, PYROXD1, VPS25, DTYMK, CCNK, RPS24, KRTAP5-10, PAM16, EFL1, PRIM1, CDC16, EDF1, ALG2, POLR3K, EXOSC7, NOL9, HAUS1, STX5, TUBA1B, PCBP1, ATP6V1E1,
DDX49, DYNC1I2, CDT1, RPA2, PSMC4, GSPT1, CIAO2B, KIN, VDAC1, SYMPK, FBXO5, EGFR, RPS25, RBMXL1, RBBP4, TOP1, SS18L2, EIF3D, TIMM9, WDR18, COPZ1, CDC20, TERF1, EXOSC9, AFG2B,
RPS27A, WEE1, GUK1, PPP1R8, PSMB7, RBX1, RIOK1, PRELID3B, PSMD11, RANGAP1, EIF3I, ERCC2, EXOSC6, RPS5, EIF6, EFTUD2, NAPG, RPAP1, POLR2D, DMAP1, TOP3A, WDR70, CTCF, PRPF38B, EIF2B2,
PGAM4, RHOQ, RPL10A, RPL36A, TBCB, PNO1, PLK4, ATP5PB, SMC1A, RASA4, RPS13, AAMP, CLASRP, NIP7, TARS1, TTC1, RAMAC, NVL, UTP6, NRDC, TRNT1, EIF1, FNTB, KARS1, NUS1,
GMPPB, PDPK1, HSCB, HAUS4, SUPT16H, NCAPG2, BRIX1, OGT, EIF4E, GTF2E1, RABL2A, MAT2A, IDH3A, RBM17, DUT, RBBP5, UTP15, CDC45, 729574, PSMA4, FCF1, DDX20, TBCD, NUF2, THG1L,
DCP2, NOL6, GGTLC2, PES1, SNRNP27, ATR, RFC2, LARS1, PGGT1B, PLGLB2, UBA1, SPC25, NOP14, ABT1, POLR2L, HAUS7, UTP25, EXOSC3, STN1, NEDD1, RPL18, DHFR, THOC3, NUP85, PIK3CA,
H2BC9, EXOSC2, SF3B1, LSM4, ERVW-1, EPRS1, GTF3C2, RRS1, RSL1D1, USP5, AK6, ARHGEF7, TELO2, SUPT6H, ELOB, GNL3, PFDN2, NSA2, XRN2, MEPCE, PWP2, CHAF1B, MED4, SNRPB, NUP155,
NOB1, SDE2, INCENP, EIF2B4, ZMAT2, EIF2S3, GPKOW, SUPV3L1, HAUS3, MYH9, EDC4, EIF3J, SRSF10, RMP64, RTEL1, RAC1, WDR3, GEMIN6, EIF2B5, UBR4, RFC3, ACTL6A, TP53RK, MED31, CHAF1A,
SMC4, PRR13, DONSON, RPP30, EIF5A, GARS1, PSMD4, PPIL4, CPSF2, RPL7L1, DDX11, DDX18, SNRNP200, TSG101, COPA, RRM2, KRTAP9-4, CDC5L, RIOK2, ANAPC2, ISCU, GEMIN8, PTPN11, SNRPD2, NRF1,
PSMC6, PMF1, MTOR, WARS1, TTI1, ARF4, ETF1, H3C13, CENPM, HSPA8, PPIAL4G, MRPS21, POP1, MCM6, ZBTB35, ATP5F1D, PPP1R10, POLR3C, HNRNPU, CDC123, HSPE1, NOL10, RBBP6, PPP1R12A, ALG1,
ACO2, NGDN, SF3B2, NAA38, WDR82, INTS2, PTPN23, NUDT21, TXNL4A, TUT1, TIMELESS, SF3A2, RPS9, RPL14, PPP1CB, IMP3, EIF1AD, DDX10, CHEK1, KIF4A, U2AF2, CCT2, TOPBP1, SF3B4, CSNK2B,
ANAPC4, BUD23, FNTA, PPP1R7, PHAX, WDHD1, UBB, SGO1, MED28, EXOC3, ALG11, MMS19, PRPF8, SLU7, NKAP, SPDL1, XRCC5, RPS29, RPL35, EXOSC8, CENPN, PSMD14, PGK1, HNRNPH1, SNRNP35,
POLA2, HYPK, FARSA, EIF2B3, RPF1, PPIA, MPHOSPH10, GTF2B, MED18, RUVBL1, TAF1C, TRMT5, FIP1L1, GEMIN5, TSR1, LETM1, RNMT, RPL28, H2AC17, NSL1, POLR1C, RPL27, TPX2, ZCCHC9, PPP1R11,
SDAD1, RABGGTB, CCT7, BCAS2, RRP9, RPL4, GBF1, PCBP2, CDK6, CAPRIN1, CFAP298, CRCP, MRPL34, UPF2, RFC4, PPA1, CHMP7, CDC73, GNB1L, PSMD13, ILF3, MFN2, POMP, UFD1, DHX16,
DDX59, RAE1, MCM5, CENPE, RNF20, SNRPB2, THAP1, NOC2L, RPL6, NHP2, RMP24, XRN1, KCMF1, MED22, TMA7, NRDE2, SMG6, WDR36, WDR12, RPL22, ELP1, METTL16, INTS6, SF3A1, BMS1,
CXXC1, RNF113A, NMD3, PMF1-BGLAP, NOPCHAP1, CCNH, TTC4, RTCB, BCCIP, POLA1, SSRP1, POLR3F, TOMM22, DCTN3, POLE2, NDOR1, CCDC59, RPS2, PRAMEF5, LSG1, URI1, NUBP2, SHQ1, TAF1B, POLR1H,
HAUS5, UBA2, FOXM1, LUC7L3, SPCS3, H2BC4, DYNC1H1, DNAJA3, SFPQ, TIMM44, DDX41, MRTO4, HAUS6, SEC61G, SNAPC3, CFAP20, TBCA, CRKL, PSMG3, ATP6V1G1, H2AC15, RNGTT, GTF3C1, DNTTIP2, TUBGCP2,
COPS2, USPL1, USP17L5, IFITM3, ISY1, WDR7, RARS1, UPF1, ATP6V1H, TRAPPC1, TINF2, DHX36, MED14, CENPW, SNAPC4, CDK7, NOL7, CTR9, MAX, POLR2E, SPC24, TXNL4B, POLR2I, RBM25, ETFRF1,
GTF2H2, RRP1, TGFBR1, LCE1A, LTV1, TIMM10, U2SURP, POLR2H, NCAPH2, ELAC2, TFIP11, SRP9, AIFM1, THOC5, KANSL2, INTS5, RPL7A, TTI2, TARDBP, DHX8, MCRS1, DSN1, DDX6, PABPN1, PSMD2,
TRRAP, LCE1F, RRP7A, CTU1, NAA20, CRIPTO, CPSF1, COPE, H3-4, MMS22L, NUCLEOLIN, SAP30BP, TMEM183A, DR1, PSMD12, PPP1CA, SAP18, PPP4C, UFC1, POLR1A, CDC42, NUP133, PLRG1, EIF3C, ELL,
BOP1, CMPK1, GAK, SRP68, ANAPC5, GRPEL1, ATP5MG, CDK11A, MCTS1, TFDP1, USP37, FANCI, EWSR1, UQCRH, ZNHIT2, SKP2, GTF2H2C, XCL1, NPLOC4, GTF3C5, KIF18B, PPP2R1A, ORC1, ALG14, TXN,
GEMIN4, BRF1, PWP1, NELFCD, TAMM41, MED30, MASTL, RPTOR, ELP3, YAE1, VCY, KRTAP5-11, MCPH1, TPR, KRT86, KPNB1, RAD51C, MCM7, ATP5PO, CSTF3, COPS8, PCYT1A, SCFD1, TRAPPC2, EXOSC5,
PGD, CLTC, KNL1, TRIM49D1, CENPA, CRCT1, NCAPG, NFYB, CINP, SRFBP1, RPLP0, UTP4, POLR1E, METAP2, ACTR3, MCM4, SART1, CACTIN, MOCS3, NUP160, ORC4, RPS10, SNAPC2, KRTAP9-6, RPN2,
TBL3, ZNF407, DCTN5, CDC37, RPS6, KRTAP5-6, THOC7, SLC39A7, RPP21, ATP6AP2, ZNG1A, PMPCA, FDX2, PSMC5, RNF4, AHCTF1, AFG2A, CHMP2A, FTSJ3, NAA15, DSCR4, PPP1R2, GEMIN7, H2AC16, SLC35B1,
YKT6, INTS8, GNL3L, SSB, SNRNP70, UBE2V1, CEBPZ, EEF1B2, ELOC, TRIM49, PSMD3, PRPF6, RPL35A, PCF11, CTC1, EIF3E, CHMP6, INTS7, LSM11, CUL2, UTP11, AIRIM, VPS18, DDX52, PFDN5,
SFSWAP, CENPC, PKM, NLE1, POLD3, MIS12, MZT1, POP7, HTATSF1, EIF2S1, HJURP, SRSF11, CWC22, DYNLL1, LAMTOR3, DHFR2, SDHC, NOP10, TPI1, SPRR1B, GPS1, KRTAP5-1, AP2S1, BUD31, TUBGCP3,
FSAF1, PREB, CCT5, CHERP, YPEL5, CDC25B, SUPT5H, BET1, ATP5F1C, BUB1B, HUWE1, ACTG1, ATP6V1D, INTS3, FOSL1, MSTO1, ATP6AP1, ARMC7, TOMM40, OPA1, NAA10, DDX23, ISG20L2, HARS1, RBMX2,
EIF4E2, ELP2, SMC5, PSMB1, ACIN1, TEX10, RPP40, DDX27, SRRT, PRPF3, TMA16, GNL2, ABCF1, PRPF40A, TAF1, NACA, TACC3, SPCS2, SLC25A38, TAF1A, DNAJC17, POT1, PDRG1, PISD, NAA25,
WDR24, METTL14, IPO7, MED27, BAK1, DNAJC8, NUDC, RSPH10B2, ARGLU1, MCM3, ZBTB17, DPH3, H2BC11, PHF12, THOC1, HMGCR, LIMS3, LAGE3, DDX42, KRTAP21-1, MTBP, RBM8A, ZEB1, GPN3, H2BC13,
MED12, RRAGC, VHL, TAF7, FXN, ELP4, TNPO1, NOM1, STRAP, AURKA, SRRM1, SYF2, CMTR1, ELP6, SSX4, GTF2E2, HSP90B1, IFNL2, SMARCE1, LGALS9, NUP107, TRAPPC11, EIF3M, NUP43, SNF8,
TUBGCP6, ERCC6-PGBD3, WWTR1, RTRAF, ITGB1, H2AC6, PRB4, KRTAP5-8, SNAPC1, PSMD1, PSMC2, NCAPD3, LSM6, TAF10, CST4, TUBGCP5, SRP14, COXFA4, DHPS, INTS4, IARS2, DDX46, GTF2H4, CNOT7, NELFB,
PGS1, LIN52, FBL, STRADB, NASP, TLK2, NUP62, HMGA1, HAUS2, GNB1, INO80, EIF5, ULBP2, DNAJA1, CRLS1, HBS1L, SMC6, CTAG1B, PRPF18, AKIRIN2, RTF1, SON, VIRMA, NUP205, RRAGA,
LSM14A, TIMM13, NHLRC2, SMC2, ZNG1C, PSMB2, FOXK1, DHX38, RPAP2, PFDN1, POLR3E, RPE, DNAAF10, NOLC1, NRBP1, TIPARP, DUXA, EIF5AL1, RBM19, TRAPPC5, WDR5, ATP5PF, UBE2C, ZNF492, C1D,
RPAIN, HYOU1, USP36, TYMS, WBP1, SKA2, GTF2H1, RBBP8, RFT1, SENP6, YME1L1, NUP50, MRGBP, CDC6, COPS4, SKA1, DEXI, MPHOSPH8, URM1, SLC25A5, RNPS1, ADAR, RPN1, RNPC3, TPRKB,
PKMYT1, EIF4B, PNPT1, SRSF6, PELP1, CLNS1A, HCFC1, GRWD1, MYL6, EIF2S2, TNPO3, UGCG, TUBG1, GTF3C4, MLST8, ADAT3, BRI3, PTTG1, SMARCA5, ARHGEF5, SNAPC5, CLEC18C, LSM7, ILF2, WNK1,
TGFBR2, PIP5K1A, EIF3G, CPSF6, MYBBP1A, RBBP7, MVK, CELSR2, MED17, TSEN2, COX17, URB2, PRAC1, DPPA3, MST1, CEP192, UBA5, KRTAP10-9, TANGO6, VPS13D, PIK3C3, TCOF1, GGTLC1, ELAVL1, LDHA,
GABPA, TIPIN, TTF2, DCTN2, LSM10, UTP14A, COPG1, UTP18, MAD2L2, SMG5, KRTAP12-4, OSBP, LIMS1, VCX2, CDCA5, DSTN, SNUPN, USP10, FAM86C1P, SRCAP, CDIPT, FAM25A, ILK, DDX5, AATF,
ESS2, ATP5MC1, ACTR3C, NUTM2F, OTOP1, SNRPC, RRP15, UBE2H, NUMA1, SYNCRIP, FKBP1A, SPRR2G, MRPL36, F8A3, HINFP, SRP72, SCGB1C1, RSPH9, ARID2, STIL, SVBP, HNRNPC, RPL37, RAF1, HNRNPA2B1,
NDUFAB1, TEN1, RICTOR, LIN54, LIN9, CTU2, FBXW11, COIL, NDUFB3, KRTAP19-6, TRPM7, SPRTN, BACC1, ZNF705D, GTF3C3, TMEM242, DGCR8, GMPS, TBL1XR1, H2AJ, TM2D2, OLA1, URB1, FAM32A, ACTR8,
CCNB1, HOXA9, EEF1G, KRTAP4-11, NUP214, MED9, ZNF236, INTS12, SPDYE1, PSMC1, PPP4R2, MED10, UBA6, LCE3D, BANP, NSMCE2, CDCA8, RRP12, LIMS4, H2AB1, UBE2L3, ALG13, TAF12, PPIE, ALG10B,
COG3, CA5A, FAHD2B, DPY30, PTPMT1, BTF3, SAMM50, POLR1D, PCID2, AQP7, POTEM, OSTC, ARF1, ICE1, WDR55, NOC4L, RAD1, MED21, RGPD2, CCAR1, NDC80, KRTAP4-8, SHC1, KCNJ12, RABGGTA,
RSU1, RBM22, DROSHA, RAP1B, RPL10, CENPI, UBAP1, EIF5B, PRAMEF11, ISY1-RAB43, ZNF217, UBE2NL, POLRMT, SMG1, MIOS, ANAPC11, RANBP1, ATP5PD, MYL12A, CDAN1, LSM12, ARPC3, FMC1-LUC7L2, ZFC3H1, ARPP19,
GAPDH, SUMO2, ATMIN, ORC3, EBNA1BP2, YJU2B, CMC1, TOMM20, PPARG, GPX4, ATXN10, SSX2, CPAMD8, DDX3X, AK2, DENR, MAGOH, UQCR11, SNAP23, GAR1, SSX5, H3C14, IGLON5, KRTAP5-5, KLRC2,
MTIF2, VPS16, ATRIP, PFDN6, NHERF4, ARPC2, PRP4K, MED1, UBQLN4, GTF3A, CERS5, BIRC6, EIF4G1, POLR1G, USP8, HMGB3, CLEC18B, UPK3BL1, SARNP, ATP1A1, SNAPIN, PAXBP1, BRD1, NOL12, MCMBP,
HAUS8, ZC3H8, AP1S2, FKBP9, DDX24, TRIM61, MESD, MRPL57, SPTLC2, ZCRB1, CAND1, EGR2, INTS15, ZNF207, TBCE, EIF4H, PDCD5, SMS, GYPE, RNF103-CHMP3, NOP9, NFS1, SIGLEC11

Screen: Cell-essential genes in SK-GT-4
Genes with a Scaled Bayesian Factor (BF) greater than 0 were identified as fitness genes (hits) for this cell line in this CRISPR screen. The modified BAGEL analysis computed gene-level BFs by the sgRNAs by averaging them instead of summing them. A 5% FDR threshold was used.
Cells: SK-GT-4 (Esophageal Cancer Cell Line)
Setup: Timecourse, 14 Days
Phenotype: cell proliferation
